Gene set: BRD-K56277358_MGCD-265_HT29_24_h_10_um
Species: Homo sapiens
Database: Harmonizome dataset LINCS L1000 CMAP Signatures of Differentially Expressed Genes for Small Molecules
Set type: small molecule perturbation
Association: gene-small molecule associations by differential expression of gene following small molecule perturbation
Measurement: gene expression by L1000 assay

Increased expression (38):
1060P11.3, ABCG2, APOE, BNIP3L, BZW2, C5, CALML4, CBR3, CD302, CDKN1A, CFD, CHPT1, CPS1, FCGBP, FTH1, FYN, GLRX, HLA-DMA, IFITM1, IRS2, ISG20, LPAR2, LPIN2, MAPKAPK5, MS4A4A,
NR1H2, NT5E, NTRK2, NUPR1, PAPSS2, PHGDH, PLAAT4, RARRES1, SGK1, SLC2A3, SQSTM1, TFF3, TSC22D1

Decreased expression (25):
IGFBP5 RCAN2 MXRA7 KRT17 LAMP5 COMP FRZB AKR1C3 PARP2 LOC100505650 TCF4 IRF8 H4C3 AUTS2 MMP7 CAV1 NPTX2 CXCL8 PTGS1 LYPD1 ID1 COL6A1 DCN LGALS1 ANXA3
